Set: GSE154074 2 V 0 BLEOMYCIN MOUSE
Species: Mus musculus
Database: Enrichr library RummaGEO DrugPerturbations 2025
Study: GSE154074
Set type: genes differentially expressed after treatment with a drug or compound
Resource: https://rummageo.com/

Up-regulated or higher (1502):
Itgax, Fbxo5, Tyms, Cpxm1, Sparcl1, Mybl1, S100a6, Hbegf, Slc43a2, Bmp4, Cdh5, Cd38, Glud1, Nfkb2, Timp2, Adcy8, Irf5, Sh3bgrl3, Lamp3, Elovl5, Itga2, Ppp2r5c, Rell1, Gm2a, Ptger2,
Gdf15, Fads3, Cd44, Eef1a1, Ddah1, Nr3c1, Ulbp1, Ndnf, Rac2, Aplnr, Ripk3, Mmp19, Cxcl16, Gas6, Ssr2, Ctsd, Ebf1, Mfap5, Ccbe1, Tspan18, Ikzf1, Unc93b1, Ildr2, Pgam1, Gpcpd1,
Flrt3, Frzb, Ctsb, H3c1, Rap1b, Kcnh1, Cldn4, Slc31a2, Cd6, Cep170, Gimap8, Bcl6b, Pde1b, Prr11, Lrrc8d, Spry4, P2ry6, Noct, Postn, Lpxn, Celf2, Cap1, Lpcat1, Ncf4, Clec4d,
Sacs, Gpr146, Cd19, Zfp385a, Gadd45b, Wdr1, Lcn2, Rpl13, Zfp521, Nos2, Fbxw2, Tgfb2, Myo5a, Mfsd12, Cmklr1, Tmem74, Hells, Tbc1d10c, C1qtnf7, Sema3f, Nit2, Rps8, Adgrl3, Klhl5, Fxyd5,
Fads2, Slamf7, Kntc1, Nox4, Cdc50a, Camkk2, Fcer1g, Mis18bp1, Mapk1, Btk, Mycbp2, Igf2r, Cotl1, Ly9, Lrrk2, Ccnd1, Cpeb4, Anxa1, Pear1, Cpm, F2r, Bcam, Arhgef7, Tbxas1, Ncapg,
Vps25, Ccna2, Igfbp7, Lama3, Icos, Gprasp3, Arl15, Epb41l2, Pole, Prdm1, Palb2, Mcm5, Stat1, Sav1, Ltn1, Itgb2, Ptp4a3, Arel1, Dse, Yme1l1, Actb, Orc1, S100a14, Ifngr1, Fth1,
Clec7a, Igf1, Nrep, Capg, Manba, Mest, Dhrs1, Nlrc5, Cd72, Egr3, Cacna1i, Exoc4, Anapc1, Npc1, Csf3r, Wls, E2f1, Col18a1, Cd302, Psrc1, Kirrel1, Gba1, Tgfbi, Il21r, Dpy19l1,
Creg1, Pcdh12, Tbx4, Sp1, Jak3, Irf4, Serping1, Svep1, Msrb1, Cd2, Selp, Rcsd1, Sox7, Adamtsl3, St3gal1, Plscr3, Slc18a1, Nostrin, Adamts1, Hlx, Ttyh3, Gpm6b, Top2a, Fam110d, Il1rl2,
Myo10, Tmem88, Pkm, Dnase1l3, P4ha3, Tmem140, Rps5, Capza1, Rps6, Foxm1, Epha3, Msn, CCL21, Ppp1r16b, Selenof, Tlr1, Rpl35a, Cox4i2, Sell, Tspan5, Pcdh18, Aqp1, Fat1, Cthrc1, Rpl13a,
Rubcnl, Prrg3, Glrx, Sparc, Cxcr3, Mdga1, Btla, Kynu, Alox5ap, Ptpro, Atp1a3, Efemp2, Cd63, Sh3kbp1, Lnpep, Mgp, Stk17b, Vcl, Hvcn1, Sbk1, Pld3, Wnk1, Nr2f2, Ccng1, Clec1a,
Cltc, Tfpi, Rasgrf2, Dock11, Anxa5, Mef2a, Nhlrc3, Mindy2, Srpx2, Tnfaip3, Socs3, Dck, C5ar1, Psap, Cldn18, Commd3, Gucy1b1, Ctsc, Carmil2, Arl5a, Cd200, Gusb, Picalm, Mamld1, Parpbp,
Ckap2l, Adgrl2, Cysltr1, Sigmar1, Prnp, Bnc1, Egr1, Rps7, Fabp5, Sp100, Stx12, Plxdc2, Nxpe4, Fndc3b, Slamf9, Ahnak, Lox, B2m, Pmp22, Pcdh17, Arpc1b, Slc27a6, Mrc1, Pdzd2, Gnb4,
Siglec1, Hexa, Kcnk13, Brinp1, Nxpe2, Rpl39, Cbl, Eng, Adam17, Angptl2, Map6, Il1b, Sdk1, Zgrf1, Sox4, Nedd1, Psat1, Anxa2, Ism1, Atp7b, Gpr132, Ugcg, Ripor2, Nptn, Lamp1,
Adam9, Itga5, Golm2, Tmem229b, Cd200r1, Racgap1, Mid2, Rrm1, Tmsb4x, Gnai2, Cxcr4, Eif4a1, S1pr1, Rpl7a, Cxcl12, Kif20b, Lix1l, Il10ra, Psmd8, Esyt1, Hk3, Garre1, Nlgn2, Il2rg, Cdkn1a,
Ptgfrn, Trpv2, Cdk6, Lrrc58, Ifngr2, Ikzf3, Fscn1, C1qtnf6, Ccr7, Emilin2, Enpep, Luzp1, Cnot6l, Mbnl1, Ndst1, Rap2b, Ccn5, Map2, Rap1gds1, Lrrc8b, Epn2, Cd40, Sting1, Ca2, Celf5,
Tnf, Sh3bp2, Dock1, Sgk1, Slc34a2, Golga7, Meox2, Nrros, Pcdha6, Havcr2, Tlr9, Apoc2, Tgfbr1, Sdcbp, Cerk, Slit2, Atp8b4, Slc44a2, Pag1, Ckap4, Gzma, Nedd9, Ptges, Osbpl8, Hspg2,
Mcm2, Vcam1, Ehd3, Selenop, Clu, Rpl37a, Gucy1a1, Arpc2, Zranb3, Fam111a, Ptch1, Plxna4, Necap2, Rps27a, Tlr6, Cdk2, Ccdc9b, Trp53inp1, Syt12, Clec4e, Dlc1, Cd248, Arsa, Colec12, St8sia4,
Cmtm3, Olr1, Spi1, Col4a3, Tacstd2, Hspa14, S1pr2, Kitl, Ap3m1, Xrcc2, Neil3, Elmo1, Fam78a, Pitpnc1, Slc6a14, Cd79a, C1qc, Ptpn6, Dag1, Sppl2a, Rplp0, Skap1, Tnfrsf12a, Thbs2, Lgals3,
Tmod3, Malt1, Lims1, Dpt, Ctps1, Irag2, Nt5e, Mmp14, Erln, Coro1c, Il17ra, Ttyh2, Gjd3, Ext1, Zeb2, Ogfrl1, Csmd1, Abcd2, Elk3, Bmp5, Igfbp2, Ciita, Map3k8, Bdkrb2, Erap1,
Myo7a, Pla2g7, S100a16, Hsd11b1, Thbs4, Clic5, Ccdc88a, Selplg, Prex1, Evi2a, Tmem273, Sema4d, Ccnb1, Poglut1, Cfl1, Txk, Il1rn, Gapdh, Cyrib, Ttk, Emcn, Tdo2, Ncaph, Pxdn, Med22,
Etv3, Vsir, Agpat4, Ddias, Scn3b, Ndc80, Pdpn, Ms4a2, Cd84, Kit, Scube1, Rps3a1, Ehd2, Wdr5b, Rnasel, Ptpn7, Pcyox1, Dock4, Lrp1, Hmgcs1, Steap3, Myadm, Fn1, Adamts4, Mki67,
Cd34, Emid1, Dclk2, Lcp1, Nmnat2, Hif1a, Slc26a11, Cemip2, Ubash3b, Ghrl, Dglucy, Ssr3, Vash1, Plin2, Chst14, Enc1, Crlf1, S100a4, Card9, Stard5, Mmrn2, Smc4, Tyrobp, Vcan, Elf4,
H1f0, Hgf, Arhgap15, Cd276, Cish, Rsad2, Ackr3, Slc44a1, Susd3, Spred1, Xrn2, Thsd1, Serpine2, Sftpb, Pecam1, Haao, Ier5l, Ly86, Ifit2, Prkcb, Epha4, Syk, Gyg1, Lef1, Ctsh,
Hip1, Fnbp1l, Gja5, Ackr5, Tnfsf8, Ctso, Cd52, Cd68, Tcf7, Emilin1, Tnfrsf1a, Ddb1, Sema6d, Tgfb1, HLA-DMA, Rpl23a, Tspan7, Loxl1, Fcrl2, Cndp2, Tspan4, Snai1, Pbk, Rgs16, Tnfsf13b,
Man2a2, Csf1r, Son, Fgf2, Robo2, Adora2a, Gpr183, Akap11, Nr5a2, Coxfa4l2, Cav1, Clec1b, Rassf4, Itgae, Mme, Mmp12, Has2, Thy1, Esd, Fam167b, Rnf122, Ccr6, Dpysl3, Rack1, Adamts2, Il7r,
Mylip, Edn1, Adam10, Serpine1, Glp1r, Espl1, Stard9, Armcx4, Zdhhc3, Eml4, St6gal1, Nfam1, Oxr1, Peak1, Acer2, Dennd4a, Prkacb, Nrp2, Scml4, Col4a2, Itgav, Col6a2, Fkbp10, Rpl38, Pik3r3,
Frrs1, Plxnc1, Ptgir, Slco2a1, Trpc6, Phex, Plvap, Nopchap1, Prc1, Podxl, Col16a1, Prelp, FCGR1A, Sema6a, Arl11, Hs2st1, Pla2g15, Actr3, Cdca3, Myo1g, Rftn1, Nckap1, Ctss, Jak1, Gda,
Mfge8, Hivep3, Dmxl2, Sftpc, Tpm4, Lgals9, Sgpl1, Lamb1, KIF4A, Plxna1, Pros1, Pik3r6, Fam162b, Plxnd1, Slc16a6, Piezo2, Psmd14, Cyp7b1, Plek, Tnip3, Lgmn, Col4a4, Fbn1, Ccnf, Bmper,
Sfrp1, Olfml3, Itpripl2, Cd79b, Fktn, Gng11, Ms4a7, Nlrc3, C1qtnf5, Sulf1, Tmem100, Lipa, Mbnl2, Zkscan8, Abcb1b, Atad5, Plau, Ppp1r9b, Lamc1, Klrk1, Itga3, Gzmk, Aco1, Pnpla1, Ackr2,
Fst, Slc16a9, Cd180, Sort1, Sema5a, Myct1, Tgm1, Dock2, HLA-DMB, Cdc20, Cip2a, Extl3, Pla2r1, Pamr1, Inpp4b, Tacc1, Fnip2, Casp3, Ncapg2, Hpgds, Tinagl1, Tmod2, Ptk2b, Cybb, Ptbp3,
Il9r, Tmem150b, Brip1, Rab8b, Megf10, Pde5a, Cdkn2b, Runx3, Lpcat2, Ch25h, Ptprm, Pik3c2a, Rps6ka3, Slc40a1, Jak2, Plcg2, Egfl7, Rnf26, Ago3, Ndc1, Mrc2, Ezh2, Asah1, Rpl32, Tank,
Phldb2, Coro1a, Laptm5, Selenon, Tbx3, Osmr, Sidt2, Slc25a45, Uck2, Nav1, Samd12, Trps1, Maf, Csf2rb, Tnfrsf1b, Ctsz, Gimap4, C3ar1, Lamc2, Sh2b2, SGO2, Ahnak2, Tcf19, Egflam, Arhgap4,
Syngr2, Stat4, Nemp2, Vav1, Ccl2, Bcl2, Tbx5, Ier3, Rps15a, Acp2, Themis2, Fem1c, Eda2r, Tlr3, Ager, Ifi30, Plod2, Cd300lf, Commd4, Angpt1, Itm2a, Bltp1, Ptger3, Lgals1, Grb10,
Sesn2, Vegfa, Smchd1, Plcd4, Il1r1, Egfl6, C1qb, Septin7, Hcfc1, Ticam2, Kctd12, Mlkl, Zfp365, Armcx2, Prr5l, Ppia, Slc7a8, Lat2, Ltb, Spock2, Ppp1r18, Fyn, Lrrc32, Msr1, Calu, Ccn4,
Adamts10, Macf1, Mex3b, Enpp2, Nynrin, Nrcam, Arhgap45, Abcg1, Clec14a, Psmb9, Spdl1, H1f1, Cnrip1, Litaf, Cacna1d, Rnf150, Aoah, Txndc16, Pls3, Rnase4, Ccne1, Efna1, Ncf1, Col1a1, Tcf21,
Knstrn, Tmem167, Id2, Serpinh1, Mmp2, Cd28, Rab5c, Ccn1, Ppt1, Apoe, Arhgap35, Adgrg6, Pla1a, Adgra2, Rhoh, Id3, Egr2, Hc, Spic, Arpc4, Galnt10, Apaf1, Serinc3, Sh3pxd2b, Atg9b,
Rpl17, Tram2, Mcm6, Wsb1, Itgb1, Slc12a4, Ucp2, Ltbp3, Ric1, Csf1, Fgd3, Apobec1, Cd33, Ppfia4, Heyl, Susd4, Npnt, Rnf213, Pik3cg, Mef2c, Tnfaip8l2, Sema7a, Tnfrsf13c, Gmfb, Ccnd2,
Cep192, Stab1, Acp5, Fbxl20, Snn, Lrp2, Pglyrp2, Xiap, Icam1, Mtmr2, Cd48, Ankrd50, Actg1, St6galnac4, Lyve1, Itga1, Arhgdia, Mdfic, Thbd, Slc49a3, Sox11, Kif11, Ecscr, Nxpe3, Vps13c,
Pcdhgc3, Adam15, Col4a1, Cdc42se2, Gas2l3, Matn4, Cd3e, Gask1b, Chst3, Ppfibp1, Tmem156, Hoxa5, Cd151, Etv4, Bcl11a, Ldb2, Ptpn22, Bcl11b, Ccdc80, Gja1, Ly6e, Psd4, Ptprc, Hnrnpa1, Ago1,
Cttnbp2nl, Rnf144a, Ppic, Vxn, Cr2, Il2rb, Lacc1, Gpx1, Otulinl, Pcna, Cdh11, Sash3, Smc2, Dhfr, Emp1, Olfm1, Col5a2, Tlr2, Rrm2, Pakap, Slc8a1, Csnk1g1, Arl4c, Ncald, Hic1,
Ctsl, Raph1, Insyn2a, Igsf10, Soat1, Fstl1, Col13a1, Ptprb, Shroom4, Mmp13, Pax5, Ccl22, Mxra8, Tspan9, Bub1b, Atp6v0d2, Sema3a, Rhoc, Tmem106a, Jpt1, Cdipt, Fig4, Haspin, Flt4, Tmem184c,
IFI27L2, Acap1, Plk2, Fbln5, Arhgap30, Arhgdib, Tasl, Cenpe, Marchf1, Hipk2, Prex2, Igsf6, Grap2, Mcm4, Rpl6, Dpysl2, Timp3, Scn7a, Tacc3, Fcho1, Pik3ap1, Plbd1, Mtss1, Fzd4, Tnfaip2,
Fermt3, Ncapd2, Dchs1, Marcksl1, Slc35f6, Dsn1, Colgalt1, Mctp1, Plekho2, Chl1, Ctse, Disp2, E2f8, Sema6b, Tbx21, Cxcl13, Pld4, Hexb, Tgm2, Cd22, Abcg2, Casp8, C1qa, Leprot, Dcstamp,
Elovl1, Lbh, Lrg1, Ano5, Iqgap1, Tnfsf10, Kcnab2, Col12a1, Il33, Cenpf, Aph1a, Isg15, Il16, Tstd2, Cyfip1, Il6st, Kcnn3, Fen1, Brca1, Lama1, Actr2, Myef2, Abca1, Il17rd, Tmem123,
Brox, Rps4x, Atp6v0a1, Clec5a, Arap2, Mtnr1b, Mcm3, Lyn, Pabpc1, Col8a1, Cdk19, Nfya, Agrn, Tpx2, Pi15, Phka2, Susd6, Ap1s2, Ddhd1, Cd53, Adamts12, Glis2, H3c13, Ptx3, Rps20,
Dram1, Fgr, Prdx1, Sox17, Dock10, Nrp1, Pdgfrb, Lrp12, Coro1b, H2ac4, Rps24, Zmynd15, Sesn3, Ednra, Cers6, Npc2, Plxdc1, Prcp, Slc26a4, Tek, S1pr3, Col5a1, Pcdhb14, Sema3c, Traf3ip3,
Tnfrsf13b, Gpr68, Tspan8, Rap2a, Kif15, Slc66a3, Skap2, Tnfrsf9, Ms4a14, Pik3r5, Iqgap3, Rpl24, Acox3, Akt3, Ntrk2, Etv5, Klhl6, Prag1, Stab2, Daglb, Heg1, Evi2b, Ahr, St6galnac2, Col1a2,
Itk, Pten, HLA-DOB, Dab2, Card11, Tspan32, Cfh, Hbp1, Zfp41, Piezo1, Spp1, Ccn2, Psmb8, Bcl2l11, Ets1, Pik3cd, Spink5, Srgn, Nid1, Fus, Arhgap29, Cadm1, Rasgrp1, Kmo, Trim59,
Tfec, Aim2, Bicc1, Galns, Tcf7l2, Ablim1, Zfp462, Arrb1, Csnk1g3, Paqr8, Chi3l1, Cemip, Axl, Cd81, Maoa, Gnpda1, Zmat3, Pdlim1, Ptprd, Cenpa, Fam20c, Tifab, Spc25, Rasgrp3, Nckap1l,
Mmp8, Nfib, Abca5, Bank1, Nup210, Antxr1, B3gnt5, Natd1, Chst2, Aqp5, Cdc42, Lamb3, Dpp4, Lhx6, Fjx1, Ephb4, Abhd12, Lrrc8c, Dll4, Rhog, Wnt7a, Samd9l, Plcb1, Mcam, Trip13,
Itgam, Chst12, Plscr4, Rcan1, Phlda3, Birc2, Vangl2, Lifr, Arhgap9, Rab31, Dpep2, Slc39a14, Aspm, Tpp1, Stk4, Ifnar1, Marco, HLA-DQA1, Vstm4, Ptpre, Zdhhc5, Mms22l, Dipk2b, Pip4k2a, Plekhg1,
Pigbos1, Cd74, Slc11a1, Vim, Itgb6, Diaph3, Tlr7, Khdrbs2, Pdgfb, Klrg1, Hrh2, Zfp46, Kdr, Timp1, Jchain, Blk, Adgre1, Trem2, Fli1, Hsd11b2, Aaas, Arhgap31, Nucks1, Itga4, Gpr176,
Slc15a3, Lck, Rassf2, Tubb4a, Foxf2, Sdc3, Scarb2, Gja4, Cd8a, Birc6, H1f5, Clcn5, Unc5b, Myo1c, Nup160, Scarb1, F7, Pgap1, Ptgs1, Tial1, Arhgap20, Pou2af1, Syn2, Acod1, Ifnar2,
Nusap1, Atp6v0c, Apbb2, Flt1, Ccr2, Gtse1, Sdc2, Cnn2, Col3a1, Dach1, Slc12a6, Angptl8, Slc7a5, Arhgef6, Pfn1, Robo4, Plekhh2, Slc36a2, Slamf6, Helz2, Hmcn1, Septin11, Exoc3l4, Slc20a1, Ckap2,
Atp6v1a, Irf8, Wnt2, Fat4, Spns2, Notch3, Rps11, Stmn1, Dclk1, Knl1, Chst5, Emp3, Furin, Slc6a2, Sod3, Ace, Itgal, Acsl4, Acvrl1, Ogt, Vwf, Slco5a1, Sptbn1, Gdi2, Scel,
Rbms1, Kif20a, Tm6sf1, Frem1, Tmsb10, Cyyr1, Hhex, Plekha2, Mical1, Mfap4, Col5a3, Atm, Fmnl1, Anxa3, Hcls1, Eef2, Col24a1, Akap5, Ncoa4, Gpnmb, Sema4a, Sf3b1, Gprc5a, Glipr2, Cyth4,
Gsap, Adamts6, Calcrl, Fmod, Ptpn4, Specc1, Stard4, Nek6, Usf3, Apbb1ip, Samd5, St6galnac3, Wdhd1, Bmpr2, Cdc42ep1, Pif1, Tmem37, Chsy3, Grn, Adgrg2, Abhd17c, Itgb5, Sirpa, Nptx1, Thbs1,
Gcnt4, Cilp, Adcy7, Ipcef1, Mlc1, Heph, Il4ra, Sla, Itga6, Gas7, Fgd6, Samhd1, Cyba, Gria3, Tap1, Ptafr, Col6a3, Ticrr, Rasal3, Arl6ip5, Scamp5, Nfkbie, Inpp5d, Slc39a8, Rbl1,
Myo1f, Cd93, Lpar5, Cxcl14, Adgrf5, Mbtps1, Mafb, Tlr8, Tbc1d2, Tgfbr2, Dusp6, Fhl1, Bst1, Pdgfra, Ccr1, S100a10, Tnfrsf11b, Tnc, Fcmr, Spon1, Satb1, Tln1, Cd37, Lhfpl2, Ggta1,
Pard6b, Rigi, Ptger4, Slc29a3, Cd86, Rab11fip5, ZNF831, Mtpap, Rab3il1, Mob3a, Pilra, Pim1, Rnf149, Napsa, Elk4, Cstb, Tmem26, Septin2, Plcl2, Man2b1, Bgn, Fzd1, Fcer2a, Uhrf1, Insyn2b

Down-regulated or lower (1135):
Abcb6, Dcc, Abhd3, Acp7, Acsl1, Acsl3, Acsm1, Acss1, Acta2, Actc1, Actn2, Adam22, Adam28, Adam33, Adam8, Adamdec1, Adamts20, Adcy5, Adgb, Adgrv1, Adh7, Adipoq, Adprhl1, Adra2a, Agbl2,
Agbl5, Agr2, Ahsa1, Ak7, Ak9, Akap14, Akap6, Akap8l, Akap9, Alas1, Aldh3a1, Aldh3b1, Mak, Ank3, Ankef1, Ankfn1, Ankmy1, Ankrd42, Ankrd45, Ankrd6, Ankrd65, Ankrd66, Ankub1, Ano7, Anp32b,
Aox1, Appl2, Aqp7, Por, Arhgap32, Arhgap39, Arhgdig, Arhgef19, Arhgef28, Arhgef38, Arl3, Arl4a, Armc2, Armc3, Armh1, Armh4, Arrdc4, Asb14, Asb2, Ascc2, Aspg, Asph, Atp10b, Atp13a3, Atp1a1,
Atp1b1, Atp2a2, Atp2b2, Atp2b4, Atp2c2, Atp6v1b1, Atp6v1c2, Atp7b, Auts2, B3gnt4, Bag3, Baiap2, Baiap2l1, Baiap2l2, Banp, Bbof1, Bbox1, Bbs1, Bbs9, Bcl6, Bcl7a, Bdh1, Bltp3a, Bmpr1b, Bphl,
Bpifa1, Bpifb1, Bspry, Ca8, Ca9, Cabcoco1, Cables1, Cacna1g, Cacna1h, Cacna2d3, Cacnb1, Cacybp, Cadm4, Calcoco1, Calml3, Calml4, Capn10, Capn13, Capn9, Capsl, Ca3, Casz1, Catip, Catsper3, Ccdc117,
Ccdc13, Ccdc146, Ccdc148, Ccdc150, Ccdc157, Ccdc17, Ccdc170, Ccdc171, Ccdc180, Ccdc181, Ccdc184, Ccdc187, Ccdc191, Ccdc24, Ccdc30, Ccdc33, Ccdc39, Ccdc40, Ccdc57, Ccdc60, Ccdc78, Ccdc81, Ccdc87, Ccdc88c, Ccdc9,
Ccl28, Ccn3, Ccser1, Cd24a, Cd300lg, Cd4, Cdc14a, Cdc20b, Cdh26, Cdhr3, Cdhr4, Cdk15, Cdkl2, Cdkl4, Cdr2, Cds1, Celf4, Celsr1, Celsr2, Cenpb, Cep126, Cep128, Cep131, Cep164, Cep290,
Cep70, Cep83, Cep85, Cep89, Cerkl, Cfap100, Cfap119, Cfap126, Cfap141, Cfap157, Cfap161, Cfap184, Cfap206, Cfap210, Cfap221, Cfap251, Cfap263, Cfap276, Cfap298, Cfap299, Cfap300, Cfap43, Cfap44, Cfap45, Cfap46,
Cfap47, Cfap52, Cfap53, Cfap54, Cfap57, Cfap58, Cfap61, Cfap65, Cfap69, Cfap70, Cfap73, Cfap74, Cfap77, Cfap90, Cfap91, Cfap92, Cfap96, Cfap97d2, Cfap99, Cfd, Cgn, Chad, Chchd10, Chchd6, Chordc1,
Chrm2, Chst13, Cibar2, Cidec, Cimap1b, Cimap3, Cimip2b, Cimip5, Ciz1, Ckm, Ckmt2, Clasrp, Clca1, Cldn3, Cldn7, Clic6, Clip2, Clmn, Clxn, Cmya5, Cnksr2, Cnn1, Col11a2, Col19a1, Col20a1,
Col23a1, Col4a6, Col8a2, Colq, Cops3, Coq8b, Cpe, Cplx2, Cracdl, Cracr2a, Cracr2b, Crebzf, Creld1, Creld2, Crem, Crocc, Crocc2, Cry2, Crybg2, Cspp1, Ctxn1, Cuedc1, Cux2, Cxxc1, Cyb5a,
Cyb5rl, Cyp2e1, CYP2F1, Cyp2s1, Cyp4b1, D130043K22Rik, Dalrd3, Dapk1, Dapk2, Daw1, Dbp, Dcdc2a, Dcdc2b, Dcxr, Ddit4, Ddo, Ddrgk1, Dedd2, Depp1, Derpc, Des, Deup1, Dhx16, Diras2, Dixdc1,
Dlec1, Dlx6, Dmd, Dmpk, Dmrt2, Dnaaf1, Dnaaf11, Dnaaf2, Dnaaf3, Dnaaf4, Dnah1, Dnah10, Dnah11, Dnah12, Dnah2, Dnah3, Dnah5, Dnah6, Dnah9, Dnai1, Dnai2, Dnai3, Dnai4, Dnai7, Dnaja1,
Dnaja4, Dnajb1, Dnajb13, Dnajb2, Dnal1, Dnali1, Dock9, Dpcd, Dpep1, Dpp6, Drc1, Drc10, Drc11, Drc12, Drc2, Drc4, Drc5, Drc7, Drc8, Dsg2, Dspp, Dthd1, Dusp1, Dusp18, Dvl1,
Dydc1, Dync2h1, Dync2i1, Dync2i2, Dynlrb2, Dynlt4, Dyrk1b, Dytn, Dzank1, Dzip1, Dzip1l, Ect2l, Eef2k, Efcab12, Efcab6, Efhb, Efhc1, Efnb3, Ehf, Eid3, Eif2a, Elapor1, Elf3, Elmod1, Elof1,
Enah, Endog, Engase, Enkur, Eno2, Eno4, Entpd3, Entpd5, Epb41l1, Epb41l4b, Epha5, Eppk1, Drc3, Eps8l1, Erbb4, Erich2, Erich3, Erich5, Ern2, Espn, Esrp1, Esrp2, Esrrg, Esyt3, Etfbkmt, Eva1c,
Eya2, Ezr, Faah, Fads6, Fam107a, Fam131a, Fam13a, Fam149a, Fam161a, Fam161b, Fam163b, Fam167a, Fam216b, Fam227a, Fam3d, Fam43a, Fam47e, Fam81a, Fanca, Fank1, Fbf1, Fbrs, Fbxl13, Fbxl2, Fbxo31,
Fcgbp, Fer1l6, Fermt1, Fgf15, Flg, Fgfr2, Fgfr3, Fhad1, Fhdc1, Fhip1a, Fhl2, Fkbp4, Flnc, Fmo3, Fn3k, Fos, Foxa1, Foxa3, Foxc1, Foxj1, Foxn4, Foxo3, Foxq1, Frem2, Frmpd2,
Fsd1l, Fsd2, Fsip1, Fut9, Fxyd3, Fzr1, Gabra2, Gabre, Gabrp, Gal3st3, Galntl6, Gas2l2, Gdpd2, Gfra1, Gfy, Gga1, Ghdc, Gigyf1, Gipc2, Gjb1, Glis3, Glul, Gmnc, Gnao1, Gnaz,
Gnb5, Gp2, Gpam, Gpr137, Gpr155, Gpr37, Gprasp1, Gprc5c, Gramd1b, Gramd2a, Grb7, Grhl1, Grhl2, Grip1, Grip2, Grm4, Gse1, Gsn, Gsto1, Gsr, Hddc3, Hdgfl2, Hepacam, Herpud1, Hes6,
Hhatl, Hid1, Hif3a, Hip1r, Hjv, Hmcn2, Hmgcs2, Hoatz, Homer2, Hook2, Hrc, Hrnr, Hs3st4, Hsp90aa1, Hsp90ab1, Hsp90b1, Hspa1a, Hspa2, Hspa4l, Hspa5, Hspb1, Hspb8, Hspd1, Hsph1, Htr1b,
Hydin, Hyou1, Ift122, Ift172, Ift43, Ift54, Ift57, Ift81, Ift88, Igf2bp2, Igfbp5, Igfbp6, Igsf11, Ikbkg, Il13ra1, Il22ra1, Inmt, Intu, Iqank1, Iqce, Iqcg, Iqch, Iqck, Iqub, Irx2,
Irx5, Isg20, Itga11, Itgb4, Itpka, Itpr3, Itprid1, Jade1, Jag1, Jag2, Jdp2, Jhy, Jph2, Jund, Kank1, Kash5, Katnal2, Katnip, Kcna2, Kcnab2, Kcne3, Kcnh3, Kcnk12, Kcnk2, Kcnma1,
Kcnmb1, Kcnmb2, Kctd8, KIAA2012, Kif19a, Kif21a, Kif24, Kif27, Kif6, Kif9, Klc1, Klf15, Klf5, Klf9, Klhdc7a, Klhdc9, Klhl33, Klhl41, Klk11, Klrg2, Kndc1, Kremen1, Krt9, Krtcap3, Ky,
Lad1, Lama5, Larp4b, Lars2, Lca5, Ldb3, Ldhb, Ldlrad1, Lekr1, Lenep, Lgals12, Lgr4, Lgr6, Lhb, Lhx5, Liat1, Lipe, Tbx1, Lman2l, Lmln, Lmo7, Lmod1, Lpar3, Lratd1, Lratd2,
Lrguk, Lrig1, Lrrc10b, Lrrc23, Lrrc26, Lrrc34, Lrrc36, Lrrc43, Lrrc45, Lrrc46, Lrrc51, Lrrc56, Lrrc7, Lrrc71, Lrrc73, Lrrc74b, Lrrfip1, Lrriq1, Ltbp4, Ltf, Ltk, Luc7l3, Lypd2, Lypd6b, Lzts3,
Mall, Map1b, Map3k19, Map3k21, Map3k6, Gck, Map7, Map9, Mapk12, Mapk15, Mapre3, Marchf4, Mb, Mcf2l, Mcidas, Mdh1b, Mecom, Megf6, Metrn, Mgat3, Mgst1, Mgst2, Mib2, Misp, Mlph,
Mlxipl, Mmp15, Mn1, Mns1, Mok, Morn1, Morn3, Mpg, Mpz, Mrps6, Msi2, Mtus1, Muc4, Muc5ac, Muc5b, Myb, Mybpc3, Mycbpap, Mycl, Myh11, Myh6, Myh7, Myh7b, Myl2, Mylk4,
Myo1h, Myo5c, Myom1, Myom2, Myoz3, Mypn, Naa16, Nap1l3, Nat14, Nav2, Ncs1, Ndufb2, Nectin4, Nek1, Nek10, Nek11, Nek2, Nek5, Neurl1a, Neurl2, Ngef, Nhlrc4, Nicol1, Nme5, Nme9,
Notch2, Nova2, Nphp4, Nr1d1, Nr1i2, Nr4a2, Nrbp2, Nt5dc3, Ntm, Nudc, Nudt14, Nudt4, Nwd1, Obscn, Obsl1, Odad1, Odad2, Odad3, Odad4, Odf2, Odf2l, Olfml2a, Olig3, Optn, Or5i1,
Or6a2, Osbpl10, Osbpl3, Osbpl6, Otud3, Otx1, Ovgp1, P2rx6, P4ha1, P4ha2, Pabpn1, Pacrg, Pagr1a, Pawr, Pax9, Pcgf2, Pck1, Pclo, Pcnt, Pcp4l1, Pcsk4, Pcyt1b, Pde4d, Pdia2, Pdk4,
Per1, Per2, Pex7, Pgrmc2, Phf1, Pi16, Pick1, Pierce1, Pigr, Pih1d2, Pip5kl1, Pir, Pitpnm3, Plcb3, Plcb4, Plch1, Plch2, Plekhg3, Plekhg6, Plin4, Plin5, Plk5, Plp1, Plxnb1, Pm20d2,
Pon1, Pou1f1, Pou3f3, Ppara, Ppargc1a, Ppil6, Ppl, Ppp1r10, Ppp1r12a, Ppp1r12b, Ppp1r14c, Ppp1r16a, Ppp1r1b, Ppp1r26, Ppp1r36, Ppp1r37, Ppp1r9a, Prcd, Prdm16, Prdx5, Prickle4, Prkar2b, Prkcz, Prob1, Prodh,
Prom1, Proser2, Prpf40b, Prr15l, Prr18, Prr36, Prr5, Ptges3, Ptms, Ptp4a1, Ptpn13, Ptpru, Ptprz1, Pxylp1, Pycr1, Pygb, Qsox1, Rab11fip4, Rab36, Rab3ip, Rab44, RABL2B, Rac3, Rap1gap, Rapgefl1,
Rarb, Rasd1, Rasef, Rassf10, Rassf7, Rassf9, Rbm24, Rbm39, Reep6, Rfk, Rfx2, Rfx3, Rgs11, Rgs22, Rhbdd2, Rhpn1, Rhpn2, Ribc2, Rilp, Rnf186, Rorb, Rp1, Rpgrip1l, Rph3al, Rptn,
Rpusd3, Rsph1, Rsph14, Rsph4a, Rsph9, Rtl1, Rundc1, Runx1, Ryr2, Sack1e, Safb2, Sart1, Saxo2, Saxo4, Saxo6, Sbk3, Sbspon, Scfd2, Scgb1a1, Scgb3a1, Scgb3a2, Scin, Scn5a, Sco2, Scube3,
Sdr42e2, Sec14l1, Sec14l2, Sec14l3, Sec14l5, Serpina9, Sf3b2, Sfi1, Sgms2, Sgsm1, Sgsm3, Sh3bgr, Sh3bgrl2, Shank1, Shank2, Sik1, Sin3b, Six1, Six4, Slc10a5, Slc12a2, Slc16a11, Slc16a7, Slc1a1, Slc1a3,
Slc1a4, Slc1a5, Slc23a2, Slc24a3, Slc26a2, Slc27a1, Slc27a2, SLC35G6, Slc38a1, Slc38a3, Slc44a4, Slc45a3, Slc4a3, Slc4a4, Slc4a5, Slc5a3, Slc5a8, Slc6a17, Slc7a4, Smim22, Smim40, Smim5, Smoc1, Smpd3, Sned1,
Snrnp70, Snrpa, Sobp, Sod1, Sorbs2, Sorbs3, Sord, Sorl1, Sox2, Sox21, Sox6, Sox9, Spa17, Spag16, Spag17, Spag6, Spag8, Spata13, Spata17, Spata18, Spata24, Spata33, Spata6l, Spdef, Spef1,
Spef2, Speg, Spice1, Spint2, Spire2, Spmip6, Sppl2b, Sptbn2, Srcin1, Srsf10, St13, St8sia6, Stard10, Stim1, Stip1, Stk11, Stk33, Stk36, Stk4, Stmnd1, Stpg1, Strbp, Syde2, Syne1, Syne4,
Syngap1, Synm, Synpo, Synpo2, Syt17, Syt5, Sytl2, Tacc2, Tacr1, Taf1a, Tagln, Tanc2, Tas1r1, Tbata, Tbc1d30, Tbc1d32, Tbcel, Tbx18, Tcap, Tcea3, Tchh, Tchp, Tcp11, Tctn2, Tef,
Tekt1, Tekt2, Tekt4, Tent5c, Tex26, Tex50, Tfap2a, Tff2, Thbs3, Thsd7a, Tigd4, Tjp3, Tlcd5, Tle2, Tm4sf1, Tmc4, Tmc5, Tmem107, Tmem212, Tmem232, Tmem278, Tmod1, Tnk1, Tnnc1, Tnni3,
Tnnt2, Tnrc18, Tns2, Tnxb, Togaram2, Tpm2, Tppp3, Tprn, Trak1, Trim54, Trim66, Trp53bp1, Trp73, Trpm4, Tsc22d1, Tsc22d3, Tsga10, Tsku, Tsnaxip1, Tspan1, Tspoap1, Tst, Ttc12, Ttc16, Ttc21a,
Ttc29, Ttc34, Ttc39a, Ttc6, Ttc9, Ttll10, Ttll13, Ttll3, Ttll4, Ttll6, Ttll9, Ttn, Tubb4b, Txlng, Txnip, Tymp, Tyro3, Ubtf, Ubxn10, Ubxn11, Uchl5, Uhmk1, Ulk4, Unc119b, Unc79,
Urb1, Usp2, Usp36, Usp43, Vipr1, Vpreb3, Vtcn1, Vwa3a, Vwa3b, Wdpcp, Wdr27, Wdr31, Wdr38, Wdr49, Wdr54, Wdr72, Wdr90, Wdr93, Wfdc1, Wfdc2, Wnk2, Wnk4, Wnt11, Wwc1, Xirp1,
Xk, Xylb, Zbbx, Zbtb16, Zcchc12, Zdhhc1, Zdhhc23, Zmynd10, ZNF839
